Organism: Mus musculus
Source: BioGRID ORCS
Library: GECKO v2 (mouse) (CRISPRn, knockout, Cas9)
Format: Pool, positive selection
Genes scored: 23
Analysis: MaGeCK
Study: Norton JP (2021), PMID 34016692

Hits (23):
- Traf3 (TNF receptor-associated factor 3): MaGeCK Score 1.45e-14
- Nf2 (neurofibromin 2): MaGeCK Score 1.2e-11
- Ube2d3 (ubiquitin-conjugating enzyme E2D 3): MaGeCK Score 1.18e-10
- Kirrel1 (kirre like nephrin family adhesion molecule 1): MaGeCK Score 4.43e-08
- Psen1 (presenilin 1): MaGeCK Score 4.52e-08
- Det1 (DET1 partner of COP1 E3 ubiquitin ligase): MaGeCK Score 1.17e-07
- Pten (phosphatase and tensin homolog): MaGeCK Score 2.04e-07
- Nf1 (neurofibromin 1): MaGeCK Score 2.56e-07
- Psenen (presenilin enhancer gamma secretase subunit): MaGeCK Score 3.06e-07
- Wwc2 (WW, C2 and coiled-coil domain containing 2): MaGeCK Score 3.54e-07
- Gzf1 (GDNF-inducible zinc finger protein 1): MaGeCK Score 4.14e-07
- Btaf1 (B-TFIID TATA-box binding protein associated factor 1): MaGeCK Score 4.99e-07
- Cop1 (COP1, E3 ubiquitin ligase): MaGeCK Score 1.12e-06
- Med12 (mediator complex subunit 12): MaGeCK Score 2.28e-06
- Traf2 (TNF receptor-associated factor 2): MaGeCK Score 2.87e-06
- Elk4 (ETS transcription factor ELK4): MaGeCK Score 3.06e-06
- Tex15 (testis expressed gene 15 meiosis and synapsis associated): MaGeCK Score 3.45e-06
- Rb1 (RB transcriptional corepressor 1): MaGeCK Score 4.71e-06
- Pnp2 (purine-nucleoside phosphorylase 2): MaGeCK Score 6.39e-06
- Fcamr (Fc receptor, IgA, IgM, high affinity): MaGeCK Score 1.08e-05
- Pcbp2 (poly(rC) binding protein 2): MaGeCK Score 1.18e-05
- Grb10 (growth factor receptor bound protein 10): MaGeCK Score 1.31e-05
- Nrp1 (neuropilin 1): MaGeCK Score 1.49e-05

Screen: Growth restrictive genes in MEF
KO of the hit gene causes increased growth
Cells: MEF (Embryonic Fibroblast Cell Line)
Setup: Timecourse, 12 Doublings
Phenotype: cell proliferation
